NR5A2 (DataSet_01_182)
Homo sapiens, KnockTF

Method: differential expression after knockdown or knockout of a transcription factor or cofactor; direction is not given

Most changed genes, in the source's order (500):
ALDH1A3, PLA2G10, TGFBI, CEACAM6, SCNN1A, GPX2, TSKU, S100P, H19, DHRS3, ASCL1, PCP4, LAMC1, BCAS1, NELL2, CAPN9, MAFA, ACOX2, IRX3, ADCY1, LCN2, EPAS1, FGD3, MGP, CRISPLD2,
VSIG2, CRABP1, CDH18, RAMP3, ERP27, MYB, MAFB, GPER1, HS3ST3A1, KRT81, TXNRD1, RAB31, CALCR, CDA, ADAM2, CEACAM5, SGCG, RND3, HEY2, ELF3, SOCS2, PGR, MUC20, ADM, LMBR1,
SLC39A6, MACROD1, PLAC1, INHBB, CYP1B1, ST3GAL1, ALDH3A1, CXCL8, IFI6, PMP22, EFNB3, KRT13, RAP1GAP, KCNF1, AKR1B10, AKR1C3, CXCL12, COL5A2, RAB30, GFRA1, TNS3, RHOBTB3, PPP1R3C, SAT1, QPRT,
SUSD2, BIK, TP53INP1, SLC29A3, GDF15, SOX21, CYP1A1, ST3GAL4, YBX2, ELP2, MALL, KCNJ8, LGALS1, RGS22, BAMBI, ABCA1, FLOT2, PACSIN1, KLK6, TNFRSF21, TMEM26, ITPRID2, CCND3, MYEOV, BAIAP2L1,
PEDS1, ESR1, SYT1, NAB2, LIMA1, MT1F, CGN, EPDR1, SLC45A3, LOXL4, LOC729603, DEPTOR, TACC1, UGT1A6, RBM24, IDH1, TFF3, PLPP1, RAB26, HSD17B7, TPK1, KCNMB4, SLC25A23, SLC11A2, SOX9,
BTG2, PCDH19, DPYSL2, NCAM2, DYNLRB1, SEC61A2, CCNA1, SCARB1, CEMIP, AGR3, UPK3B, SERPINB1, EVL, ACKR2, MIR503HG, MBD4, GAL, LRRFIP1, MTMR6, MAP6D1, H2AC25, ITM2A, SHROOM4, MYO1B, EFHD1,
ARHGDIB, DDIT4, NRP1, DEGS2, NTN4, STN1, DUSP19, RYBP, CCDC74A, TUBA4A, NQO1, ALPP, SLC41A2, LRP11, KRT86, HSH2D, TNFRSF1A, CAV1, EDN1, CLSTN2, SALL2, HNRNPA3, TOP1MT, RASL11B, RERG,
FCMR, CNN2, MAP4K2, GPX3, LTBR, WDR54, DNASE1L2, TMEM40, CROT, RLN2, CATSPER2, TMPRSS2, HOMER2, PEDS1-UBE2V1, APOE, WDFY1, LHPP, RETREG1, SIPA1L2, ANKRD22, RAPGEFL1, SLC35C1, SOX3, TSLIG3A, DOLK,
PDXK, TYMS, PLSCR3, HCK, PBX3, FKBP4, SH3D19, GATA3, NABP1, SMS, ID2, DKK1, WWC3, PRPH, RAB5B, CDH3, ZNF486, NECAB1, CCDC83, ALDH3B2, DCLK1, KRTDAP, IGF2R, VASN, CYP26B1,
BMP7, SPIRE2, FOS, AGR2, DNAJC9, RNF150, CRACR2B, MED30, CDC20, PIEZO1, USP49, TUBB6, PRKCH, HOXA5, YRDC, TBC1D9, KCTD15, MFSD11, ACP6, PITPNM1, ADAMTS19, ZFYVE21, UGCG, IL18, CKAP4,
AFAP1L2, EMP1, BCKDK, NDRG1, PSME4, LGALS9, FER1L4, SLC25A10, E2F2, PECR, MAP3K20, BLZF1, ABCC3, PTBP2, THBS1, FTH1, TMEM139, PAM, FAM53C, LGALS3BP, GALNT12, CTSH, PGD, PITX1, SRXN1,
ZNFX1, MGST2, DOCK10, AMTN, CHPF, MAD2L2, CCL5, SH3YL1, GAS2L3, BATF, MX1, KIAA0513, IFITM1, CYB5R1, NKD2, CFDP1, BCL3, ABCB6, SPRR3, CTXN1, PLEKHA4, BARD1, TMEM140, MCM6, SHISA2,
PCDH17, CCDC85A, ERO1A, CPE, PAFAH2, SULF2, DEFB1, GPR137B, LAMP1, S100A9, EEF2K, DDX51, TBL1X, GPNMB, CFB, CACNB3, CAMK1, FSTL3, DTNA, HIP1, PFKFB3, ODZ3, STAT4, ELK1, SLC1A1,
CAPN13, ARF4, TPM1, TIAM1, DIP2B, DNAJA4, CCDC74B, H2AJ, HLA-B, PRCP, PYGL, TCEAL4, SLC22A5, CKAP2L, TUFT1, H4C3, KCNK12, HLA-DRB5, RPRM, PLA2G4C, ZSWIM1, QSOX1, ART4, SC5D, PDGFRL,
RDH10, CHEK1, NEK6, CLCF1, PAFAH1B3, IFNGR1, B4GALT1, CA4, TSPAN15, EEIG2, CMKLR2, IGF2BP2, GALNT18, TMT1B, SLC35E1, LCOR, STK39, CDK6, CSAD, COMTD1, COBLL1, H1-10, AMFR, SLC31A1, ELOVL2,
MKX, RFXANK, H2BC4, FANCE, ADAMTS9, STAU2, NPC1, NFE2L2, DHRS2, SATB2, CARM1, NUDT1, LANCL1, TGFB2, HADHA, ATOSA, CAB39, CBLB, LOC440704, BCYRN1, IRX5, FBXL16, AUH, PTGFRN, TSPAN1,
ZFP36L1, SLC39A2, CCNI, PXDN, ALDOC, NCSTN, ATP6V0E2, UBE2G1, SNX29, NANS, METTL21A, KRT6A, BRI3, MIGA1, STX8, TSPAN3, JUNB, ABCC2, ANKRD30B, SLC2A8, STAG3L2, SIX5, TUBB3, TRIM8, RAI14,
DPM3, HSD3B7, KCTD20, ABCC4, LMCD1, MYO18A, PLXDC2, ALKBH8, SLC27A3, AKR1C4, KRT7, CDT1, KLHL28, APH1B, XTBD1, ME1, ACTN1, PSAP, DNLZ, TMEM135, TINF2, RPL4, PELO, TXNIP, AOX1,
GPSM2, SLC9A1, NENF, ANG, KLHDC8B, PTTG1, ITGAV, HMGB2, BIRC3, CRIP2, NADK, LOC90586, GPRC5A, RIPPLY3, LAMA5, ANKRD1, EPHA1, LMOD3, TIMELESS, SFXN2, TSPAN9, NR5A2, RET, TMEM160, CCDC47,
DERL2, GINS2, NELFE, TBCB, XRCC2, CALU, TXNDC12, RFTN1, BCAR1, AP1M1, MCOLN1, GPR37, ITM2C, ST6GALNAC6, CCP110, KCNH3, SLC37A4, FANCG, SYTL5, MR1, SQSTM1, CLNS1A, TNFAIP3, SRCAP, TSC22D2
